Gene set: UBE2V2
Organism: Homo sapiens
Source: Harmonizome dataset CM4AI KOLF21J CRISPRi Gene Perturbation Atlas
Set type: gene perturbation
Association: gene-gene perturbation associations by differential expression of gene A following perturbation of gene B
Measurement: gene expression by RNA-seq
ubiquitin-conjugating enzyme E2 variant 2. Ubiquitin-conjugating enzyme E2 variant proteins constitute a distinct subfamily within the E2 protein family. They have sequence similarity to other ubiquitin-conjugating enzymes but lack the conserved cysteine residue that is critical for the catalytic activity of E2s. The protein encoded by this gene also shares homology with ubiquitin-conjugating enzyme E2 variant 1 and yeast MMS2 gene product. It may be involved in the differentiation of monocytes and enterocytes. [provided by RefSeq, Jul 2008] (NCBI Entrez Gene Database, 7336)

Increased expression (225):
IMPG2, C1orf105, THPO, TMEM71, ASPDH, TRPV5, TMEM86B, MSX1, TF, LRG1, DLX4, MICAL2, EFCAB9, SMIM31, ANXA13, THTPA, DNAI2, SLC25A45, CDX2, OR10A2, FOXI1, ADAMTS15, TXNDC8, UPK3B, FPR2,
SLC26A9, TSSK4, ENAM, LAX1, CHRND, FAM90A1, SHE, SSTR1, HBZ, ATOH1, ADH7, HLA-DPA1, NWD1, SPAG8, FAM9B, CLEC5A, CPB1, SIGLEC9, RSPO1, C12orf71, FHL5, RFPL3, BIRC3, PTGER3, ZNF556,
SPP2, PANO1, ACKR5, DYNLT4, TMEM275, RAB6D, IRAG2, EIF2S3B, TRAPPC3L, SCEL, ELOVL3, KRT86, GARIN6, PPDPFL, CIMAP2, GNG14, CPNE8-AS1, CFAP97D2, SMIM45, H4C14, MYMK, UBE2L5, SEPTIN12, SRGN, FMOD,
TACR2, ATP2B3, SLC9A4, APOBEC1, RNF113B, TLR1, NPIPB9, ASIC3, LOC124900192, RGS21, SASH3, TBC1D3B, IFIT1B, FCMR, LY6K, ZNF705B, SYT15, MS4A5, UGT2A1, PCDHGC4, ANXA10, EN1, LCN1, KCNC2, PLA2G4E,
MAGEB17, PRSS38, PDCD1, PRSS55, PRH2, TBC1D21, WDFY4, DAW1, SH2D1B, NXF2B, FADS6, POTEJ, GABRD, DLX3, PTPN22, HCRT, IL21R, SLC7A9, CCL27, RNASE11, HPX, C16orf78, C22orf42, PCDHGA3, LMOD3,
APOF, WFIKKN2, OR9Q1, SERPINB11, NYX, PADI1, TMPRSS13, TGM6, XCR1, NPY2R, DDI1, SLC38A11, TNMD, CEACAM20, CCDC170, CFP, ART1, FOXG1, NLRP8, KRTAP13-4, CHST5, KCNA5, WFDC10A, CD8A, OR11G2,
TSPAN19, TYR, ANKRD2, RNF222, RIPK3, FUT5, OR13G1, PHGR1, FAM24B, CTSO, IFT70A, TRPC6, NUDT11, KCNC4, EMILIN1, PRMT3, IKZF2, FMO3, HMOX1, ZW10, KLHDC9, TSKU, GRM1, SEMA4G, BDH1,
KLRD1, IPMK, CYB561A3, RPA3, VPS37D, PDGFB, PEX3, TRIL, MPP7, CA9, KRT17, PRR15, THEMIS2, PGA5, PCDH12, AIPL1, BTN3A1, POTEF, ALX4, LRRC63, TCEAL9, TMEM132E, TMEM129, MOSPD3, TOMM40L,
TNRC6A, ANKRD63, CBX8, ACOX2, ADHFE1, ZNF423, CCDC137, EXOSC1, TRIB3, TRAPPC11, NHSL1, BAZ2A, CANT1, ZBTB45, PTGES3, ALG6, MBD6, MLF1, ELF1, SOX8, BRF2, FES, VAMP5, ZBTB8A, CDCP1

Decreased expression (104):
- CYP4Z1 (cytochrome P450 family 4 subfamily Z member 1)
- RIN1 (Ras and Rab interactor 1)
- RDH5 (retinol dehydrogenase 5)
- CXCR5 (C-X-C motif chemokine receptor 5)
- MMP28 (matrix metallopeptidase 28)
- VSTM2A (V-set and transmembrane domain containing 2A)
- DUSP13B (dual specificity phosphatase 13B)
- BAAT (bile acid-CoA:amino acid N-acyltransferase)
- SPNS2 (SPNS lysolipid transporter 2, sphingosine-1-phosphate)
- MYO1G (myosin IG)
- GYS2 (glycogen synthase 2)
- FGF9 (fibroblast growth factor 9)
- TWIST1 (twist family bHLH transcription factor 1)
- TRPV6 (transient receptor potential cation channel subfamily V member 6)
- GCKR (glucokinase regulator)
- WNT16 (Wnt family member 16)
- TNFRSF1B (TNF receptor superfamily member 1B)
- TNFRSF18 (TNF receptor superfamily member 18)
- ZFP28 (ZFP28 zinc finger protein)
- OR2A25 (olfactory receptor family 2 subfamily A member 25)
- FETUB (fetuin B)
- LILRB3 (leukocyte immunoglobulin like receptor B3)
- UBE2V2 (ubiquitin conjugating enzyme E2 V2)
- SPAAR (small regulatory polypeptide of amino acid response)
- ALOXE3 (arachidonate epidermal lipoxygenase 3)
- CLEC4G (C-type lectin domain family 4 member G)
- SMIM23 (small integral membrane protein 23)
- KLF4 (KLF transcription factor 4)
- HTR1E (5-hydroxytryptamine receptor 1E)
- SHISA8 (shisa family member 8)
- SRL (sarcalumenin)
- CSMD3 (CUB and Sushi multiple domains 3)
- ECT2L (epithelial cell transforming 2 like)
- TPP1 (tripeptidyl peptidase 1)
- VWDE (von Willebrand factor D and EGF domains)
- ETV6 (ETS variant transcription factor 6)
- TM2D1 (TM2 domain containing 1)
- SVOPL (SVOP like)
- ARV1 (ARV1 fatty acid homeostasis modulator)
- DELE1 (DAP3 binding cell death enhancer 1)
- SDE2 (spliceosome associated SDE2)
- PCNX3 (pecanex 3)
- ZNF816 (zinc finger protein 816)
- CCL2 (C-C motif chemokine ligand 2)
- PCDHB14 (protocadherin beta 14)
- CARD14 (caspase recruitment domain family member 14)
- KCNJ13 (potassium inwardly rectifying channel subfamily J member 13)
- AZU1 (azurocidin 1)
- CNN1 (calponin 1)
- CKMT1B (creatine kinase, mitochondrial 1B)
- ZNF581 (zinc finger protein 581)
- MICALL2 (MICAL like 2)
- ASPHD1 (aspartate beta-hydroxylase domain containing 1)
- PCDHA11 (protocadherin alpha 11)
- PRDM6 (PR/SET domain 6)
- SIRT1 (sirtuin 1)
- STAG2 (STAG2 cohesin complex component)
- TJP3 (tight junction protein 3)
- OR10AG1 (olfactory receptor family 10 subfamily AG member 1)
- RPGRIP1 (RPGR interacting protein 1)
- SLC4A3 (solute carrier family 4 member 3)
- BTN1A1 (butyrophilin subfamily 1 member A1)
- BEND4 (BEN domain containing 4)
- FLVCR1 (FLVCR choline and heme transporter 1)
- SPATA1 (spermatogenesis associated 1)
- IFT122 (intraflagellar transport 122)
- SLA2 (Src like adaptor 2)
- ACAP2 (ArfGAP with coiled-coil, ankyrin repeat and PH domains 2)
- DKK2 (dickkopf Wnt signaling pathway inhibitor 2)
- EFEMP1 (EGF-like fibulin extracellular matrix protein 1)
- CTC1 (CST telomere replication complex component 1)
- CLSPN (claspin)
- POU3F1 (POU class 3 homeobox 1)
- DUS3L (dihydrouridine synthase 3 like)
- THOC7 (THO complex subunit 7)
- HYCC2 (hyccin PI4KA lipid kinase complex subunit 2)
- TAPBP (TAP binding protein)
- ARIH1 (ariadne RBR E3 ubiquitin protein ligase 1)
- SNCA (synuclein alpha)
- MATN1 (matrilin 1)
- ENO3 (enolase 3)
- KCNG2 (potassium voltage-gated channel modifier subfamily G member 2)
- BEND7 (BEN domain containing 7)
- SYBU (syntabulin)
- FAIM (Fas apoptotic inhibitory molecule)
- NEURL1 (neuralized E3 ubiquitin protein ligase 1)
- PTK7 (protein tyrosine kinase 7 (inactive))
- ZNF880 (zinc finger protein 880)
- CUX2 (cut like homeobox 2)
- KAT7 (lysine acetyltransferase 7)
- FAM156A (family with sequence similarity 156 member A)
- KAZN (kazrin, periplakin interacting protein)
- PDLIM5 (PDZ and LIM domain 5)
- FAM199X (family with sequence similarity 199, X-linked)
- MKRN1 (makorin ring finger protein 1)
- FAAP100 (FA core complex associated protein 100)
- TTF2 (transcription termination factor 2)
- HERC6 (HECT and RLD domain containing E3 ubiquitin protein ligase family member 6)
- PIGP (phosphatidylinositol glycan anchor biosynthesis class P)
- IGLON5 (IgLON family member 5)
- TSPAN3 (tetraspanin 3)
- ARFRP1 (ARF related protein 1)
- ZBTB46 (zinc finger and BTB domain containing 46)
- SCCPDH (saccharopine dehydrogenase (putative))
